Organism: Homo sapiens
Source: Harmonizome dataset CMAP Signatures of Differentially Expressed Genes for Small Molecules
Set type: small molecule perturbation
Association: gene-small molecule associations by differential expression of gene following small molecule perturbation
Measurement: gene expression by microarray

Increased expression (99):
- ABCB6 (ATP binding cassette subfamily B member 6 (LAN blood group))
- ACAP1 (ArfGAP with coiled-coil, ankyrin repeat and PH domains 1)
- AFF2 (ALF transcription elongation factor 2)
- AHSP (alpha hemoglobin stabilizing protein)
- AIRE (autoimmune regulator)
- ALDH1L1 (aldehyde dehydrogenase 1 family member L1)
- ALDOB (aldolase, fructose-bisphosphate B)
- APOC1 (apolipoprotein C1)
- AQP1 (aquaporin 1 (Colton blood group))
- ARPIN (actin related protein 2/3 complex inhibitor)
- ATP10B (ATPase phospholipid transporting 10B (putative))
- ATP2A2 (ATPase sarcoplasmic/endoplasmic reticulum Ca2+ transporting 2)
- BTF3P11 (basic transcription factor 3 pseudogene 11)
- C1orf21 (chromosome 1 open reading frame 21)
- C1QB (complement C1q B chain)
- CASP10 (caspase 10)
- CCDC181 (coiled-coil domain containing 181)
- CCDC87 (coiled-coil domain containing 87)
- CCL27 (C-C motif chemokine ligand 27)
- CDA (cytidine deaminase)
- CEACAM3 (CEA cell adhesion molecule 3)
- CEP112 (centrosomal protein 112)
- CFHR2 (complement factor H related 2)
- CFHR4 (complement factor H related 4)
- CLCA1 (chloride channel accessory 1)
- CNPY4 (canopy FGF signaling regulator 4)
- CNR2 (cannabinoid receptor 2)
- COL14A1 (collagen type XIV alpha 1 chain)
- COLEC11 (collectin subfamily member 11)
- CRKL (CRK like proto-oncogene, adaptor protein)
- CTNS (cystinosin, lysosomal cystine transporter)
- CYTH4 (cytohesin 4)
- DNAI4 (dynein axonemal intermediate chain 4)
- DOK4 (docking protein 4)
- DRC3 (dynein regulatory complex subunit 3)
- DTNB (dystrobrevin beta)
- DTX3 (deltex E3 ubiquitin ligase 3)
- E2F5 (E2F transcription factor 5)
- ELAPOR1 (endosome-lysosome associated apoptosis and autophagy regulator 1)
- F5 (coagulation factor V)
- FGF5 (fibroblast growth factor 5)
- FSHB (follicle stimulating hormone subunit beta)
- FST (follistatin)
- FZR1 (fizzy and cell division cycle 20 related 1)
- GGA3 (golgi associated, gamma adaptin ear containing, ARF binding protein 3)
- GPR3 (G protein-coupled receptor 3)
- HAP1 (huntingtin associated protein 1)
- HPX (hemopexin)
- HRH4 (histamine receptor H4)
- IGKV4-1 (immunoglobulin kappa variable 4-1)
- IL12RB1 (interleukin 12 receptor subunit beta 1)
- IL1RAP (interleukin 1 receptor accessory protein)
- IL5RA (interleukin 5 receptor subunit alpha)
- ITGB4 (integrin subunit beta 4)
- ITGB6 (integrin subunit beta 6)
- KCNAB3 (potassium voltage-gated channel subfamily A regulatory beta subunit 3)
- KERA (keratocan)
- KHDRBS3 (KH RNA binding domain containing, signal transduction associated 3)
- KIF1C (kinesin family member 1C)
- KLK2 (kallikrein related peptidase 2)
- KREMEN2 (kringle containing transmembrane protein 2)
- LATS1 (large tumor suppressor kinase 1)
- LRP12 (LDL receptor related protein 12)
- MUC5AC (mucin 5AC, oligomeric mucus/gel-forming)
- NCF4 (neutrophil cytosolic factor 4)
- NCR2 (natural cytotoxicity triggering receptor 2)
- NEU3 (neuraminidase 3)
- NR2F1 (nuclear receptor subfamily 2 group F member 1)
- OMG (oligodendrocyte myelin glycoprotein)
- PCDHGA1 (protocadherin gamma subfamily A, 1)
- PCSK6 (proprotein convertase subtilisin/kexin type 6)
- PDE4DIP (phosphodiesterase 4D interacting protein)
- PLEKHS1 (pleckstrin homology domain containing S1)
- PON1 (paraoxonase 1)
- PRKACG (protein kinase cAMP-activated catalytic subunit gamma)
- PVR (PVR cell adhesion molecule)
- RBM12B (RNA binding motif protein 12B)
- SAG (S-antigen visual arrestin)
- SDC2 (syndecan 2)
- SLC17A4 (solute carrier family 17 member 4)
- SLC1A4 (solute carrier family 1 member 4)
- SLC1A7 (solute carrier family 1 member 7)
- SLC7A2 (solute carrier family 7 member 2)
- SNTG1 (syntrophin gamma 1)
- SPOCK2 (SPARC (osteonectin), cwcv and kazal like domains proteoglycan 2)
- SPON1 (spondin 1)
- SPRR1B (small proline rich protein 1B)
- SSX1 (SSX family member 1)
- STEAP4 (STEAP4 metalloreductase)
- TAPBPL (TAP binding protein like)
- TAS2R10 (taste 2 receptor member 10)
- TASL (TLR adaptor interacting with endolysosomal SLC15A4)
- TBX10 (T-box transcription factor 10)
- TJAP1 (tight junction associated protein 1)
- TRMT1 (tRNA methyltransferase 1)
- TTR (transthyretin)
- TUBA8 (tubulin alpha 8)
- VAMP1 (vesicle associated membrane protein 1)
- WNT5A (Wnt family member 5A)

Decreased expression (98):
ABHD3, ABT1, ACADSB, ADCY7, AP1AR, APBB3, ARHGEF26, BAGE, BCL11B, BCL7A, C10orf88, CACNA1H, CCDC25, CENPO, CGA, CHKB, CLCN5, CLEC16A, CYP2R1, DFFB, DIXDC1, DNM1, EEF2KMT, EGFL7, EHHADH,
FAN1, FGD1, FGD6, FILIP1L, FOXD1, GALK1, GLCE, GMEB1, GMIP, GPALPP1, GTF3C3, GUSBP3, HOXC10, HYI, IGFLR1, IMPACT, IRAK4, ITPRID2, JRKL, KAT2A, LRP5L, MANEA, MBTPS2, MNX1, MUL1,
MUM1, NDRG4, NUBPL, NUS1P3, OTUB2, PC, PCDHB8, PGP, PLEKHM2, POLE, PPP4R3B, PRPF38B, PRRG2, RIN2, RNASEL, RNF38, RP2, RPL23AP32, SCAI, SERPINA5, SGTA, SKI, SLC26A2, SLC8B1, SND1-IT1,
SNIP1, SOX12, SPATA2L, SPIDR, SPRYD7, STARD13, STEEP1, TANC2, THBS3, TMEM183A, TMEM267, TRIM5, TSPAN15, UBXN8, VARS1, XPNPEP3, ZNF227, ZNF254, ZNF34, ZNF446, ZNF747, ZNF862, ZNHIT2

Gene list: tetroquinone-3338
